Set: Influenza A_mouse_blood, 8 days post-infection_GSE57384_microbe:306
Species: Mus musculus
Database: Enrichr library Microbe Perturbations from GEO
Study: GSE57384
Set type: genes differentially expressed after infection
Resource: http://www.ncbi.nlm.nih.gov/geo/

Up-regulated or higher (348):
Erg28, 1110059E24Rik, Zfas1, 1600029O15Rik, Iglc3, 9530009G21Rik, 9930111J21Rik2, A530040E14Rik, A630001G21Rik, Abhd17b, Actg1, Adam19, Adgre5, Ahnak, Aim2, Akt3, Aldh2, Alox12, Angptl1, Anxa1, Anxa2, Apobec1, Apobec3, Arhgap15, Arhgap26,
Arhgef12, Arhgef3, Arl5a, Arpc3, Atf3, Atf6, Atp2b1, Atp5mc2, Atp6v1f, AW112010, B230307C23Rik, B3gnt5, Bank1, Baz1a, Baz2b, BC005685, Bcap29, Bcap31, Bcl11a, Bcl2a1a, Bcl2a1d, Bhlhe41, Birc3, Blk, Blnk,
Bmp2k, Btk, Sp140l2, Calm1, Camp, Cap1, Capg, Casp1, Casp4, Cblb, Ccl5, Ccr5, Cd180, Cd19, Cd22, Cd274, Cd2ap, Cd37, Cd38, Cd44, Cd47, Cd48, Cd52, Cd53, Cd55,
Cd74, Cd79a, Cd79b, Cd9, Cdr2, Ceacam1, Chil3, Cldn25, Clec1b, Clic1, Cltc, Clu, Cox17, Cox6b1, Cpne3, Crip1, Csf2rb, Csprs, Ctla2a, Ctla2b, Ctla4, Ctsh, Ctso, Ctss, Cxcr2,
Cxcr3, Cyb561a3, Cybb, Dazap2, Dennd4a, Dnase1l3, Dock2, Dstn, Ebf1, Ebpl, Emp3, Ero1b, Etfb, Fam107b, Fam111a, Fam177a, Far1, Fau, Fbxw13, Fcer2a, Fchsd2, Fcmr, Fcrl1, Fcrla, Fis1,
Fuca1, Gabarap, Gbp3, Gdi2, Gimap4, Gimap7, Glrx, Gm10653, Zfp992, Gm5431, Gm7609, Gvin-ps3, Gvin-ps5, Gnai2, Gnas, Gng11, Gpcpd1, Gpr137b, Gpr171, Gpr183, Gzma, Gzmb, H1f2, H2-Aa, H2-Ab1,
H2-DMa, H2-DMb2, H2-Eb1, H2-Ob, H2-Q6, H2bc4, Hp, Ifi30, Ifitm6, Igha, Ighv1-26, Ighv1-72, Ighv14-2, Igk-V1, Igkj1, Igkv1-117, Igkv1-135, Igkv6-15, Igkv6-23, Ikzf3, Il18r1, Il1b, Il5ra, Impact, Iqgap1,
Irak3, Irf2, Irf4, Itga4, Itgb1, Jak2, Kdm7a, Klrc1, Klrd1, Klrg1, Krtcap2, Kynu, Lcn2, Lgals1, Lgalsl, Lmbrd1, LOC433053, Lpgat1, Lsm12, Lsp1, Ltb, Ltf, Ly6e, Ly6a, Ly86,
Lyn, Malt1, Man1a, Map4k1, Mbnl3, Mcoln2, Mef2c, Mfsd1, Mir99a, Mmp8, Mpo, Ms4a1, Mtdh, Mtpn, Myadm, Myc, Myl12a, Myl12b, Myl9, Myo1e, Myo5a, Nap1l1, Nckap1l, Ngp, Nkg7,
Nmi, Notch2, Nptn, Nrp, Nt5c3, P2ry10, Pax5, Pcmtd1, Pdia4, Pf4, Pfdn5, Pgap1, Plaat3, Plac8, Plaur, Plbd1, Pld4, Plek, Plp2, Plscr1, Pou2af1, Ppbp, Ppp3ca, Pqbp1, Prkar2b,
Prr13, Psmb9, Psmd14, Ptgs2, Ptpn22, Ptprj, Pts, Rab30, Rab7, Rab8b, Rac1, Rac2, Ralgps2, Rasa3, Rasgrp3, Rassf4, Rel, Retnlg, Rn28s1, Rnf13, Rnf144a, Rock2, Rpl13, Rpl37, Rpl39,
Rps2, Rps26, Rps7, Rsu1, Rtcb, Rtn4ip1, S100a10, S100a11, S100a4, S100a6, S100a8, S100a9, Saa3, Samd9l, Samhd1, Scarna17, Scd1, Scpep1, Sec11c, Septin11, Serinc3, Serp1, Sh3bgrl3, Siglecg, Skap2,
Slamf7, Slc9a7, Smap2, Smim14, Snap23, Snap29, Snapc5, Snord47, Snord82, Snrnp25, Snx2, Snx5, Sp140, Srgn, Srp54c, Stk17b, Stx7, Sub1, Syk, Sypl1, Tagln2, Tap1, Tcf4, Themis2, Tlr1,
Tlr9, Tmbim4, Tmem123, Tmod3, Tppp, Trappc6b, Trim34a, Ttc39b, Tug1, Tut4, Txndc17, Uchl3, Unc93b1, Vamp8, Vim, Vpreb1a, Wasf2, Wfdc21, Xist, Ywhaq, Zc3h12d, Zfp36, Zfp318

Down-regulated or lower (252):
1700025G04Rik, Tcim, Tex52, Mm2pr, A130014H13Rik, Aftph, Alox15, Anapc13, Anp32a, Anp32b, Anp32e, Ap2m1, Apoe, Aqp11, Arf3, Arl6ip1, Arpp21, Atp1b1, Atp5mc3, Atp5pf, AY036118, Baz1b, Bcl11b, Bex3, Bnip3l,
Bptf, C1qc, C3ar1, Camk4, Cbl, Ccdc181, Ccl6, Ccnd3, Ccr9, Cd27, Cd3d, Cd3e, Cd3g, Cd4, Cd8a, Cd8b1, Cdk11b, Chd2, Chd3, Chd4, Chtop, Ciart, Clk3, Cox6c, Coxfa4,
Ctsl, Cul3, Cxcl13, D230041D01Rik, Dctn5, Dgka, Dgkz, Dnai4, Dnaja1, Dnajc3, Dntt, Dpf2, Dusp10, Dusp22, Dynlrb1, Edem1, Eeig1, Eif3g, Eif4e3, Emilin2, Endou, Epb41, Epc1, Ets2, Evl,
Ezh2, Fabp4, Fam32a, Fbxo5, Fn1, Fnbp4, Frat2, Fubp1, Fxyd5, Fyb1, G530012D18Rik, Gbp4, Gbp8, Glcci1, Cox7c-ps1, Gm12191, Gm15466, Gpatch11, Grap2, H2ac25, H2ac7, H2az1, H2az2, H2bc6, H2bc7,
H2bc9, H3f3b, H4c1, H4c2, H4c3, H4c4, H4c9, Hba-a1, Hbb-b1, Hbb-bt, Hdac2, H2ac22, H2ac23, HIST1H2AP, H2bc23, Hmgb1, Hmgb2, Hmgn2, Hmgxb4, Hnrnpa1, Hnrnpd, Hnrnpf, Hnrnpu, Hsp90ab1, Hspa8,
Hspa9, Hypk, Ifitm3, Ift80, Il7r, Itk, Itm2a, Itpr2, Kctd13, Kmt5b, Laptm5, Lat, Lbr, Lck, Lcp2, Ldhb, Lef1, Luc7l3, Lyz1, Lyz2, Micos10, Mier1, Mllt3, Mns1, Mtf2,
Myb, Ndufa1, Ndufa6, Nono, Npc2, Nsg2, Nxf1, Oser1, Pabpn1, Pan3, Pcna, Pdap1, Pdcd5, Pin4, Plxdc2, Polr2l, Ppp1r9b, Prg4, Prkch, Prkcq, Prpf38a, Rad21, Rag1, Rag2, Rala,
Rbm8a, Retnla, Rgs10, Rhoh, Rn18s, Rnase6, Rnf169, Rnf7, Rorc, Rpl35, Rps14, Rps17, Rras2, Rrs1, Rtf1, Safb, Sap30, Satb1, Sdhc, Selenop, Sf1, Sfpq, Sh3kbp1, Skap1, Slc9a9,
Slfn1, Slpi, Smarce1, Smc1a, Smc3, Smc4, Snca, Snora30, Snora3, Snora5c, Snora7a, Snord104, Snord14e, Snord95, Snrnp27, Snrnp70, Snrpf, Spcs1, Srsf3, Ssrp1, Stip1, Stmn1, Syce2, Tcf7, Trgv6,
Tex261, Themis, Thy1, Tmem258, Tmsb10, Tox, Trat1, Trav12-2, Trav14d-3-dv8, Trav4d-4, Trav7-4, Trbv13-2, Trdv2-2, Trf, Trim17, Trpc4ap, Ttc1, Tuba1a, Tubb5, Txnip, Ube2d3, Uqcrfs1, Uspl1, Vezf1, Xrcc6,
Ythdf1, Znrf1
